AB-38-CX25_10uM
Homo sapiens, Harmonizome dataset NIBR DRUG-seq U2OS MoA Box Gene Expression Profiles

Dose=10uM, Methiothepin targeting HTR1E, HTR1F (Novartis, 4106)

Link: https://pubchem.ncbi.nlm.nih.gov/compound/4106
Set type: drug perturbation
Association: gene-drug perturbation associations by differential expression of gene following drug perturbation
Measurement: gene expression by RNA-seq

Increased expression (8):
SCD RPL34 FDFT1 ERG28 TMSB10 SH3D19 FDPS AP1M2
